Organism: Homo sapiens
Source: Enrichr library LINCS L1000 Chem Pert
Set type: genes differentially expressed after treatment with a drug or compound
Resource: https://clue.io/

Up-regulated or higher (31):
NR4A2, PPP2R5A, HTR1B, RENBP, DPY19L2P2, DTX2, GABRA4, AFF1, APEH, TMEM161A, ITGB2, CASP10, CACNA1I, PSMB1, HTT, IFNW1, NOP14-AS1, CTBP2, ATG3, KIAA0509, TAF4, CACNB1, ACOX1, CIB2, AKR1A1,
L1CAM, KIF20A, GPR22, ITGB5, ITGA5, CPNE6

Down-regulated or lower (51):
- KAT7 (lysine acetyltransferase 7)
- ADD3 (adducin 3)
- CLDN7 (claudin 7)
- NR0B2 (nuclear receptor subfamily 0 group B member 2)
- PPP1R17 (protein phosphatase 1 regulatory subunit 17)
- DCUN1D4 (defective in cullin neddylation 1 domain containing 4)
- GUF1 (GTP binding elongation factor GUF1)
- CHEK1 (checkpoint kinase 1)
- APBB2 (amyloid beta precursor protein binding family B member 2)
- AIMP1 (aminoacyl tRNA synthetase complex interacting multifunctional protein 1)
- NR2F6 (nuclear receptor subfamily 2 group F member 6)
- EPOR (erythropoietin receptor)
- COLGALT2 (collagen beta(1-O)galactosyltransferase 2)
- BCR (BCR activator of RhoGEF and GTPase)
- FLJ42627 (uncharacterized LOC645644)
- ACOX3 (acyl-CoA oxidase 3, pristanoyl)
- CSN3 (casein kappa)
- DMAC2 (distal membrane arm assembly component 2)
- PRY (PTPN13 like Y-linked)
- EZH1 (enhancer of zeste 1 polycomb repressive complex 2 subunit)
- PTGES (prostaglandin E synthase)
- EHD3 (EH domain containing 3)
- CORIN (corin, serine peptidase)
- AOAH (acyloxyacyl hydrolase)
- RARB (retinoic acid receptor beta)
- PMPCA (peptidase, mitochondrial processing subunit alpha)
- FZD1 (frizzled class receptor 1)
- MISP (mitotic spindle positioning)
- DLEC1 (DLEC1 cilia and flagella associated protein)
- HAVCR1 (hepatitis A virus cellular receptor 1)
- KNL1 (kinetochore scaffold 1)
- MVB12B (multivesicular body subunit 12B)
- ATXN7L1 (ataxin 7 like 1)
- BTD (biotinidase)
- PNLIPRP2 (pancreatic lipase related protein 2 (gene/pseudogene))
- DICER1 (dicer 1, ribonuclease III)
- ALDOB (aldolase, fructose-bisphosphate B)
- PAX8 (paired box 8)
- AASS (aminoadipate-semialdehyde synthase)
- KHDRBS3 (KH RNA binding domain containing, signal transduction associated 3)
- DHRS7 (dehydrogenase/reductase 7)
- CHPT1 (choline phosphotransferase 1)
- DMWD (DM1 locus, WD repeat containing)
- TMEM74B (transmembrane protein 74B)
- TRPM3 (transient receptor potential cation channel subfamily M member 3)
- ST3GAL6 (ST3 beta-galactoside alpha-2,3-sialyltransferase 6)
- ATP2C1 (ATPase secretory pathway Ca2+ transporting 1)
- CPA2 (carboxypeptidase A2)
- PTPRJ (protein tyrosine phosphatase receptor type J)
- RTF2 (replication termination factor 2)
- KIF18B (kinesin family member 18B)

Gene list: CPC007 HT29 24H-mls-0350978-10.0
